CPC012 MCF7 24H-BRD-K71935468-10.0
Homo sapiens, Enrichr library LINCS L1000 Chem Pert

Set type: genes differentially expressed after treatment with a drug or compound
Resource: https://clue.io/

Up-regulated or higher (183):
PPP2R5D, C5, EPN2, WNT7A, DTNA, ASB4, BNC2, MIA2, FOXF1, SOX11, URI1, DDT, CDC40, AKR1B1, SMC1A, JPT2, AKR1C2, CAPZA2, MCOLN1, PAX4, CHRNA9, HNRNPAB, AP1M2, SSBP2, EP300,
EDEM3, ATP11B, ALG12, CRAT, ADH5, RPA2, UBQLN2, CACNG5, AK2, ZXDB, ERLIN1, ESR1, NUSAP1, RFPL2, HLTF, ITGA5, CAPRIN1, EDA2R, SYNGR3, CHEK1, USP14, CYLD, HSPH1, MVB12B, ZWILCH,
UNC93B1, CFH, PLCE1, DPM2, ZNF586, DYRK1B, AIF1, CACNG4, CLU, RPL18, HNF4G, CARMIL1, FAIM, SPEN, HLF, CEP192, CCL5, APMAP, CAV2, ALDOB, GATA1, CZIB, BCR, HDAC1, HEBP1,
APBA1, CCDC106, DSG2, GAPDH, ZSWIM1, PMM2, DNAI2, PTPRC, FSCN1, ABCA5, ARHGAP25, EHMT1, ASRGL1, ENSA, GDI2, CREBL2, ARHGEF3, CTBP1, RNF34, ZWINT, HSP90B1, HSD17B11, PKLR, SMNDC1, POU5F1P4,
CEP76, CTRB2, MBNL1, MELK, ENDOU, PTK2B, PCM1, MAP2K2, ASMTL, BAP1, AASS, HERC6, HAVCR1, ABCA6, POLE2, DICER1, BSPRY, CDHR1, PRKAG2, ARID5A, APOE, ASIC2, PCLAF, DDX28, CCL25,
EPHA3, SH3BP5, FBXL12, RERE, DTL, BATF, NPEPL1, DARS1, CNPY2, CAP1, INVS, CNTN1, COL1A1, DRD1, FAM149B1, EPOR, KRT12, DNMT3L, GABRB3, NREP, AQP1, CPD, KCNK7, HSPA13, DDX18,
CEP68, MAIP1, CHMP1B, HOMER2, PKP3, DBH, CD81, IGHM, LMO4, STIMATE, CCR9, CAPG, ATP6V1E1, IL17RC, MAP3K7, ACTG1, CLN3, WSB2, DPT, ANKRD12, DLEC1, BHLHE40, GLI2, MPIG6B, CREB3L1,
CD99, ANP32A, DERA, CENPI, IL16, IRS4, VWA7, IL21R

Down-regulated or lower (113):
RAF1, FYN, OXCT1, DRG1, ATP2A3, ARHGAP33, CDC14B, GPR161, ASMT, TGFBR2, SHC1, FBRS, ACKR4, HNRNPL, RPS6, ALDOB, PRMT8, CAPRIN1, CD7, FZD7, TIMM17B, ARHGEF12, DYNLL1, STAT5B, CDH4,
ATP9A, ARHGAP35, GNAS, CNTLN, NRSN2, ELK1, MYL9, CES3, ADD3, FLAD1, ADCY1, CASP10, ASB1, JMJD6, CAPNS1, RAB27A, DHRS12, GRB14, TJP1, LSR, ARPC3, ACTB, BEND5, PSME1, DUSP7,
NRG1, CMA1, COPB2, CACNG1, IL1R1, CNOT4, ENOPH1, CD68, NRTN, FLJ11292, DDX27, ATP8B4, KIFBP, NUDT21, ALDOA, SUGCT, AHCYL2, NTRK2, BCAR3, TRAPPC6A, GRK3, ATP6V1D, SYNE2, KCNK15, EZR,
DEGS1, HBB, NR4A3, ERG28, ALDOC, ACTR5, LPCAT4, DAXX, PGM5, PSMB10, SACK1E, ATP6V0A2, CDC25A, DUSP3, CD8B, BAIAP2, AAAS, KLHDC8A, NIBAN1, CD47, CLEC5A, TSR3, COL11A1, NR1H2, EXOC2,
ARHGAP26, EIF5A, GUCY1A2, ADAM5, CYB5R4, CENPA, NET1, ARL6IP4, RETREG2, ETAA1, PAFAH1B3, CPSF7, AAGAB
